IL17RC
Homo sapiens, Harmonizome dataset CM4AI KOLF21J CRISPRi Gene Perturbation Atlas

interleukin 17 receptor C. This gene encodes a single-pass type I membrane protein that shares similarity with the interleukin-17 receptor (IL-17RA). Unlike IL-17RA, which is predominantly expressed in hemopoietic cells, and binds with high affinity to only IL-17A, this protein is expressed in nonhemopoietic tissues, and binds both IL-17A and IL-17F with similar affinities. The proinflammatory cytokines, IL-17A and IL-17F, have been implicated in the progression of inflammatory and autoimmune diseases. Multiple alternatively spliced transcript variants encoding different isoforms have been detected for this gene, and it has been proposed that soluble, secreted proteins lacking transmembrane and intracellular domains may function as extracellular antagonists to cytokine signaling. [provided by RefSeq, Feb 2011] (NCBI Entrez Gene Database, 84818)

Set type: gene perturbation
Association: gene-gene perturbation associations by differential expression of gene A following perturbation of gene B
Measurement: gene expression by RNA-seq

Increased expression (253):
LOC112694756, HHEX, PCDHA11, PROZ, LRRC63, CACNA2D4, IZUMO4, LRRC10B, AMH, SLC46A2, BBS5, GTSF1, PTGS1, CHRNA9, PDZRN4, NTRK2, HCRT, SERPINB8, ZNF804A, LRRC24, NAT2, CABP4, SQOR, GJA5, CD226,
TYRP1, ARHGAP36, KLRK1, GLYAT, DMRTC1B, FOXA1, SIRPB2, OR8A1, CFHR3, SOX14, PPBP, NANOS2, TMEM151A, ZNF467, HGD, TUBB8, SSTR5, AIPL1, ITIH1, PRR29, HAND1, EPHB3, OR6J1, ALDH8A1, RNASE9,
DHRS9, MYO16, PECAM1, CORO6, MFAP4, UNC45B, TMEM121, RFPL3, ANKRD34A, CYP4F12, CD68, RIMBP3C, TAS2R13, TPH1, CTRL, ACP7, MCHR2, ADRB1, SRPK3, ZNF705D, PRDM7, CSF2, HNF1B, MOV10L1, ASIC3,
ZNF727, MT3, PHF24, OR52P1, AKAIN1, EZHIP, CPHXL, VXN, RTL9, LORICRIN, PMIS2, NECTIN4, OR10AG1, FGFBP1, FAM240A, CPNE6, SPDYE6, LNC-LBCS, FAM187B, SELPLG, CLEC12A, HTR6, CHRNG, CFAP99, VIT,
AMBN, OOSP1, PGA3, UTS2, PIWIL3, MYOG, KCNT1, NHLRC4, IL4, DMBX1, IYD, LYZ, NPPA, CCL27, ZSCAN4, IGFBP7, CT55, VAV1, EDN2, ACCSL, PLA2G4D, HCAR1, SCGB1A1, AQP1, DLX2,
FGF16, AMER2, PSORS1C2, C5AR2, PRAM1, CALML6, EXTL1, CRYBB2, HMGCS2, DRD5, PCDHGA7, UTS2B, SEC14L3, TBX1, COL17A1, CYP26B1, ANKRD20A1, DRD2, HLA-DQA1, CCDC27, CRHBP, AKNAD1, FLRT3, RBM24, TG,
ITGB2, ITGA11, COX6A2, COL6A5, DNAJB7, SLC36A2, GPR150, RIPK3, SIGLEC1, NIPAL4, TAS2R40, AHSG, IL26, DNAH8, SOX30, C22orf31, NLRP5, SLC18A1, ASCL1, ASCL5, GPD1, OR52N2, ISX, NCR3, MAGEA10,
DAW1, PSG8, TGM2, GALNT15, SLX1B, ASAH2, CTSW, CD27, CHAD, APOL6, IBSP, CCDC191, H4C1, CHRNB4, FKBP6, WNK2, PGM5, CRYZL1, GNG8, RTN4RL2, SAV1, STARD4, CDKL1, EIF4A2, IMPDH2,
HAUS7, NUDT15, PPP1R3B, ZFP91, PYGL, ZNF425, CNRIP1, ESPL1, SGF29, YWHAZ, CBR4, MMAB, F3, PMEL, CXCL6, EIF4B, NTN5, KHSRP, TMED8, NLRP3, SOCS7, CAMK2A, ALOX15, HTR4, CXCL2,
MYH7B, OR2A5, B3GNT3, KIF12, HIGD1A, TBC1D24, ZBTB37, ABHD12, RANBP9, TSLIG3B, FYN, RECQL4, DDX23, ERCC2, EBP, GLI4, MB21D2, SSR4, ATR, UTP18, GLO1, PROSER2, KDM5C, HYCC1, VAT1,
ANKRD34B, UMAD1, TBC1D22A

Decreased expression (107):
- MRAP (melanocortin 2 receptor accessory protein)
- MMP19 (matrix metallopeptidase 19)
- ARHGEF33 (Rho guanine nucleotide exchange factor 33)
- MMD2 (monocyte to macrophage differentiation associated 2)
- ABCD1 (ATP binding cassette subfamily D member 1)
- TRIM73 (tripartite motif containing 73)
- CA9 (carbonic anhydrase 9)
- ABCG5 (ATP binding cassette subfamily G member 5)
- LCN10 (lipocalin 10)
- ABI3BP (ABI family member 3 binding protein)
- GNRHR (gonadotropin releasing hormone receptor)
- PRDM16 (PR/SET domain 16)
- SOST (sclerostin)
- MS4A12 (membrane spanning 4-domains A12)
- GC (GC vitamin D binding protein)
- NOD2 (nucleotide binding oligomerization domain containing 2)
- MYZAP (myocardial zonula adherens protein)
- SLC9A2 (solute carrier family 9 member A2)
- PDE1B (phosphodiesterase 1B)
- GOLGA6L4 (golgin A6 family like 4)
- PCDHB12 (protocadherin beta 12)
- PRB3 (proline rich protein BstNI subfamily 3)
- GJA3 (gap junction protein alpha 3)
- TMEM176B (transmembrane protein 176B)
- MAP3K4-AS1 (MAP3K4 antisense RNA 1)
- SPMIP9 (sperm microtubule inner protein 9)
- ITGAL (integrin subunit alpha L)
- RANBP3L (RAN binding protein 3 like)
- FOXP2 (forkhead box P2)
- PRSS50 (serine protease 50)
- KLHL1 (kelch like family member 1)
- CFAP126 (cilia and flagella associated protein 126)
- EFCAB12 (EF-hand calcium binding domain 12)
- TMPPE (transmembrane protein with metallophosphoesterase domain)
- KLK14 (kallikrein related peptidase 14)
- GPBAR1 (G protein-coupled bile acid receptor 1)
- CXCR5 (C-X-C motif chemokine receptor 5)
- SON (SON DNA and RNA binding protein)
- ZNF460 (zinc finger protein 460)
- OCA2 (OCA2 melanosomal transmembrane protein)
- MTHFD1L (methylenetetrahydrofolate dehydrogenase (NADP+ dependent) 1 like)
- ASPG (asparaginase)
- CMKLR2 (chemerin chemokine-like receptor 2)
- YPEL1 (yippee like 1)
- CDC42BPG (CDC42 binding protein kinase gamma)
- AMD1 (adenosylmethionine decarboxylase 1)
- ATF7IP2 (activating transcription factor 7 interacting protein 2)
- PROCR (protein C receptor)
- MSTO1 (misato mitochondrial distribution and morphology regulator 1)
- MIGA2 (mitoguardin 2)
- SGCZ (sarcoglycan zeta)
- CCDC63 (coiled-coil domain containing 63)
- CA14 (carbonic anhydrase 14)
- FGGY (FGGY carbohydrate kinase domain containing)
- RXFP1 (relaxin family peptide receptor 1)
- AHRR (aryl hydrocarbon receptor repressor)
- PRODH (proline dehydrogenase 1)
- NPHP3 (nephrocystin 3)
- C16orf89 (chromosome 16 open reading frame 89)
- ATP13A3 (ATPase 13A3)
- ADAM19 (ADAM metallopeptidase domain 19)
- FAM184B (family with sequence similarity 184 member B)
- MAT1A (methionine adenosyltransferase 1A)
- EFEMP2 (EGF-like fibulin extracellular matrix protein 2)
- DOK3 (docking protein 3)
- NELFE (negative elongation factor complex member E)
- NAE1 (NEDD8 activating enzyme E1 subunit 1)
- TIGD6 (tigger transposable element derived 6)
- NAGS (N-acetylglutamate synthase)
- C11orf86 (chromosome 11 open reading frame 86)
- CCDC160 (coiled-coil domain containing 160)
- AATF (apoptosis antagonizing transcription factor)
- ARVCF (ARVCF delta catenin family member)
- TMEM223 (transmembrane protein 223)
- DTX1 (deltex E3 ubiquitin ligase 1)
- RHOD (ras homolog family member D)
- DACH2 (dachshund family transcription factor 2)
- VAT1L (vesicle amine transport 1 like)
- H3C4 (H3 clustered histone 4)
- ZNF888 (zinc finger protein 888)
- CPNE4 (copine 4)
- SLC35H1 (solute carrier family 35 member H1)
- SHCBP1 (SHC binding and spindle associated 1)
- G0S2 (G0/G1 switch 2)
- CLGN (calmegin)
- ATG2A (autophagy related 2A)
- NPM3 (nucleophosmin/nucleoplasmin 3)
- ZNF630 (zinc finger protein 630)
- RAB31 (RAB31, member RAS oncogene family)
- EEIG2 (EEIG family member 2)
- SEPTIN2 (septin 2)
- ALDOC (aldolase, fructose-bisphosphate C)
- EXOC3L2 (exocyst complex component 3 like 2)
- PITPNM3 (PITPNM family member 3)
- GPBP1 (GC-rich promoter binding protein 1)
- BCL2L2 (BCL2 like 2)
- PRPF38B (pre-mRNA processing factor 38B)
- TDRD12 (tudor domain containing 12)
- SCAF4 (SR-related CTD associated factor 4)
- CCK (cholecystokinin)
- COL10A1 (collagen type X alpha 1 chain)
- NAIP (NLR family apoptosis inhibitory protein)
- SLC38A6 (solute carrier family 38 member 6)
- CSK (C-terminal Src kinase)
- PPP2CA (protein phosphatase 2 catalytic subunit alpha)
- NFATC3 (nuclear factor of activated T cells 3)
- AMER1 (APC membrane recruitment protein 1)
